# Leflunomide-60 mg/kg in Corn Oil-Rat-Kidney-5d

Organism: Rattus norvegicus
Source: Enrichr library DrugMatrix
Set type: genes differentially expressed in rat or human cells and tissues after a compound
Resource: https://ntp.niehs.nih.gov/drugmatrix/

Up-regulated or higher (310):
Acaa1b, Acaa2, Acad8, Acadm, Acox1, Acp2, Acp5, Acsl4, Acyp1, Adam15, Adh1c, Agxt2, Ahcy, Amhr2, Ammecr1l, Ankmy2, Anxa1, Apcs, Apoe, Arfgap3, Atp1b1, Atp5mc3, Atp5pb, Atp6ap2, Atp6v1f,
Atp6v1h, B3GNT1, Babam2, Bdh2, Bsg, Btg2, Bzw1, C1h11orf58, C1qbp, Cbr4, Ccdc17, Ccn2, Cd63, Cdc42, Cdhr5, Cdo1, Cebpd, Cert1, Churc1, Cib1, Cisd1, Clk4, Clns1a, Cmpk1, Cnppd1,
Cops4, Cops9, Cotl1, Cox7a2l, Cpeb4, Creg1, Csde1, Cstb, Ctla2a, Ctsf, Cul3, Cxcl11, Cyb5a, Cyp1a1, Cyp4a8, Dab2ip, Dcn, Ddi2, Ddit4l, Ddx27, Dhtkd1, Dmgdh, Dnaja2, Dnajb9, Dpp7,
Dynll2, Echs1, Ednrb, Eif2s3, Eif5, Enpep, Entpd4, Epcam, Ephx1, Eps8, Etf1, Ethe1, Etnk1, Fam98a, Farsb, Fcf1, Fgl2, Fhl1, Folr1, Ftcd, G0s2, G6pd, Gadd45a, Gadd45gip1, Gal,
Gars1, Gclm, Gda, Gldc, Glyatl2, Gnmt, Golga7, Gpm6a, Gpx2, Grpel1, Gsta2, Gstm1, Gstp1, Hip1r, Hprt1, Hspa8, Idh3g, Igfbp3, Immt, Itpa, Itprid2, Ivns1abp, Jade1, Kansl2, Kcna2,
Kctd1, Kgd4, Kifap3, Klf6, Laptm4b, Lcn2, Ldha, Ldhal1, Lias, Lmbrd1, LOC100912041, LOC679725, Lrp2, Lypla2, Macrod1, Macroh2a1, Maf, Mccc1, Micos10, Minpp1, Mrpl17, Mrpl9, Mrps12, Mrps31, Msl1,
Msrb1, Mtarc2, Nat8f3, Naxd, Ndufa10l1, Ndufa5, Ndufb10, Ndufb11, Ndufb8, Ndufs7, Nedd8, Nek6, Nfe2l2, Nipsnap1, Npc2, Nqo1, Nsun2, Nupr1, Odc1, Ostf1, Ovca2, Pan3, Parl, Pbld1, Pccb,
Pck1, Pef1, Pfdn1, Pfdn5, Pgam1, Phb2, Pigr, Plat, Plpbp, Plpp3, Plrg1, Pmvk, Pnpla2, Pnrc1, Pnrc2, Poglut3, Pole4, Polr2g, Ppp1cb, Ppp3r1, Prodh1, Prps1, Psma1, Psma4, Psma6,
Psmb7, Psmc1, Psmd3, Psmd6, Ptcd3, Ptgds, Pttg1ip, Pum3, Pyroxd2, Rab11a, Rab17, Rack1, Rarres2, Rbis, Rbp1, Retsat, RGD1561181, RGD1563521, RGD1564906, Rheb, Rhoc, Rmi1, Rnf128, Rnf181, Rnf19a,
Rnps1, Rpl12, Rpl23, Rpl39, Rps10, Rps19, Rps20, Rps6, Rrad, Rtl8a, Sar1b, Sccpdh, Sdcbp, Sdhb, Selenbp1, Selenof, Selenop, Serp1, Sf3b2, Sft2d1, Slc22a12, Slc25a25, Slc2a2, Slc37a4, Slc38a3,
Slc3a2, Slc4a4, Slc7a7, Snx5, Spp1, Spp2, Sptbn1, Srsf5, Srxn1, St3gal6, Stat3, Stradb, Sub1, Sult1a1, Taf11, Tbca, Thap3, Thnsl2, Timm13, Timm8a1, Tjp1, Tmed7, Tmed9, Tmem252, Tmem256,
Tmem39b, Tmem51, Tmem82, Tmlhe, Tnfrsf12a, Tnfsf12, Tns1, Tomm22, Tprg1l, Tspan3, Ttc1, Tuba1b, Txn1, Txndc15, Txnip, Uba2, Ube2b, Ugdh, Unc50, Urod, Use1, Usp2, Usp5, Vegfa, Vnn1,
Vps25, Vps29, Wbp2, Wdfy1, Wdr12, Wfdc2, Wnk4, Yrdc, Zfand6, Zfp36

Down-regulated or lower (290):
Aadat Abcf2 Abhd14a Abhd14b Abhd17c Acss2 Acy1 Adi1 Adora3 Akr1a1 Aldh6a1 Amfr Anpep Anxa5 Apoo Araf Arf4 Aspa Atp5f1a Atp5f1c Atp5f1d Atp5mc1 Atp5mf Atp5po Atp6v0e2
Atp6v1a Bach1 Bcap31 Bex3 Bkgd Bnip3l Bri3 C10h5orf15 C17h6orf62-ps1 Calb1 Calm3 Calml4 Camk2n1 Canx Casr Cbs Cd74 Cdh1 Cela1 Cfl1 Chchd3 Chordc1 Chpt1 Chst10 Ciao2a
Clta Cltc Cltrn Cnn3 Coa5 Col6a3 Comt Cops2 Cox5a Cox7b Cpq Crat Crtap Cryz Cth Cxcl12 Cycs Cyp2e1 Ddc Defb1 Diaph1 Dio1 Dstn Dus1l Dusp7
Dynll1 Eci3 Eef1b2 Eef1g Eef2 Egf Ehd1 Elovl1 Esd Espn Etfb Ezr Fads1 Fam20c Fbln5 Fbp1 Fbxw5 Fibp Fmo3 Fth1 Fxyd2 Gabarap Galm Galnt11 Gatm
Gc Gclc Ggh Glb1 Glod5 Glul Gnb1 Gpx3 Grhpr Grn Gsr Gucy1b2 Haao Hadh Hadhb Hand1 Hao2 Hmga2 Hmgb1 Hnmt Hrk Hsbp1 Hsd11b2 Hspa5 Id2
Id3 Idh3a Igfbp5 Igsf11 Inhbe Ipmk Itgb1 Itm2c Ivd Jun Kank1 Khk Kiaa1191 Kifc1 Pnp Kmo L3hypdh Lactb2 Lamp1 Lamtor3 Ldhd LOC103690178 LOC302085 LOC685548 LOC690109
Lrpap1 Lypla1 Lyplal1 Lyz2 Mag Manf Map4k3 Mat2b Mgp Mgst1 Mif Mpc1 Mpp1 Mrpl41 Mrps16 Msmo1 Mxd4 Myh9 Ncbp1 Ndfip1 Ndrg1 Ndufa3 Ndufb7 Ndufs2 Ndufv2
Net1 Nherf1 Nid2 Ninj1 Nit1 Nit2 Nlgn2 Nme2 Nptxr Nrep Nudt4 Pabir1 Pacc1 Pacsin2 Pah Park7 Pcbp1 Pcyt1a Pdcd6ip Pecr Perp Pgap6 Pgk1 Plau Podxl
Popdc2 Ppfibp1 Ppp1ca Ppp1r1a Ppp2cb Prelid1 Prlr Prph Prxl2b Psat1 Psph Pth2r Ptpn23 Pts Pxmp2 Rab11fip3 Rab29 Rab5if Ran Rbm8a Ren Rhcg Rida Rnaset2 Rpl21
Rpl29 Rpl32 Rps11 Rps17 Rps8 Rpsa Rraga RT1-Da Scrn2 Sdhd Selenoh Sert1 Sertad1 Sesn1 Slc22a1 Slc22a18 Slc22a2 Slc25a10 Slc25a3 Slc25a30 Slc39a8 Slc3a1 Slco1a1 Smad5 Smpd1
Snw1 Sod1 Son Sostdc1 Sparc Src Stmn1 Sult1c2a Sypl1 Tacr1 Taldo1 Tff3 Tgm2 Tgoln2 Thap4 Tm9sf2 Tmbim6 Tmed10 Tmem150a Tmem183a Tmem205 Tollip Tpcn1 Tprkb Tpt1
Tst Umod Upb1 Uqcrh Vdac3 Wdr1 Wsb2 Xpo1 Ybx1 Ybx3 Ywhah Zc3h15-ps3 Zfp36l1 Zfp469 Zfp638
